Set: TAAR1 knockdown 96h A549
Species: Homo sapiens
Database: Enrichr library L1000 Kinase and GPCR Perturbations
Set type: genes differentially expressed after knockdown, knockout, mutation or overexpression of the named gene
Resource: https://clue.io/

Up-regulated or higher (300):
OR2H1, MFSD6, FAM204A, NEK1, DGCR6L, GRIA3, BRWD1, TM4SF5, HCN4, CCDC121, CCDC57, GAD2, XPNPEP1, COQ10B, PIN1P1, TAAR5, HOXC13, ADAM3A, GALR2, METTL5, SLC13A4, NUBPL, TEX28, PFKL, LOC100294145,
IGH, GABRB2, FAM149A, DTNB, CRYBB1, PPP1R7, ACSBG1, CAMK1G, KLHL21, PRX, PPAT, FER1L4, ZNF606, SULT1E1, MICOS10P1, LYN, SOX10, DDX51, PLS1, ATG3, LOC220594, SHC3, PSG3, TNRC6B, ZNF189,
PNPLA2, MEP1B, STK4, ASMTL, GART, CRYBA2, MED16, MED4, PIP5K1B, SLITRK2, RASSF1, KCNA4, TAF9B, KLHL35, QTGAL, CFAP46, NPR3, SIM2, ANGEL2, G3BP1, STX18, TCF20, ANXA11, BLZF1, MTNR1A,
C1orf105, CERNA1, BCAS3, ZBTB33, GNL3, RPL9, TRAP1, B9D1, TSGA10, MIEF1, FLJ13224, TUBB7P, DOCK6, GCM1, SUGP2, UPF1, GABRB1, PSMD12, SAA3P, LLPH, FBXO2, CDC37, CACNG5, GARRE1, TAS2R10,
DDX27, GAA, IKZF1, COL6A2, MADCAM1, ESRRA, ZXDB, RPP40, GLRA3, SYNM, C2orf42, LRRC36, DUS4L, OSBPL7, FAM135A, LOC220077, SNORA21, MGC2752, EFNA2, GCNT4, FABP6, MYO7B, ZPR1P1, STRA13, PRM2,
DPYSL4, TGFBRAP1, DNAI1, LOC100507164, TAS2R14, OR1E1, RSL24D1, MRPS14, MAP7D3, AVPR1A, ATP5MG, HBEGF, DNAH6, EMSY, C16orf95, RECQL5, GPR22, RPL30, WARS1, NDUFA5, DNAH9, VPS33B, DNAJB4, CRYGB, TTLL5,
SNRNP70, FDFT1, TMEM8B, MSRB1, DZANK1, THG1L, RRP7A, RFX1, DOCK3, CCNK, SUMO4, USP39, MOGAT2, ACSM1, CCZ1, CNOT2, ZNF215, NGLY1, ITM2C, PKP4, ARMCX3, UCHL5, FGF8, URI1, SNRPA,
RIOX2, MSH3, WDR41, MVB12B, MMP27, SLC39A9, ABCC2, TXNRD1, TBL1XR1, CYP2W1, HOXD9, BRD3OS, C14ORF56, DCAF13, HCG4, H2AC18, COL4A4, KCNV1, TONSL, NADK, CLCN1, EPCIP, NR2E1, ANKRD53, NOTCH3,
RASSF4, HYDIN, ANO3, KAZN, ACOT11, TAF13, SBNO1, DUX4L8, GLRX, CORO2B, FETUB, PKD2L2, CACNA1D, TP53AIP1, GTPBP1, PGRMC2, SPAG8, PCDHA2, RAB11FIP3, ZCWPW1, KRTAP2-4, ZPR1, BSDC1, CBLB, IFT54,
DLAT, ADGRB2, EXOSC1, MUC13, SPAM1, PREX2, PTGDR, GNB5, MRPL22, IL12RB1, MGC2889, CRK, TFPT, UPK2, RALGAPA1, POU3F2, KLHDC4, PPME1, UTP25, CFAP70, PODXL2, USP29, MAPK14, MAP6D1, PARP1,
CLUL1, XYLB, LOC100093698, ITGA9, DRG2, C8ORF60, MEIS3P1, RGS12, RPS24, UBE2B, AP3M2, HOMER1, BTBD7, MORC2, RPE65, RPS4X, SLC1A1, BAALC, CCDC87, GJB3, ATG16L1, RABEPK, GLTP, BCAT2, THPO,
GPALPP1, KATNB1, MCAT, EHD2, IRAK3, LRRC37BP1, IL21, SCGB1D2, ARPP19, GABRA5, DNAAF1, RDX, STRADA, KLF17P1, TSFM, MINDY3, TSEN2, PSG11, FLJ11710, KCNQ3, KRTAP1-3, PSG7, OR10H2, USP6, TESC

Down-regulated or lower (300):
ABCB9, ACTN3, ADAM18, ADAMTS9, ALKBH4, ALOX12, ALOXE3, AMELY, ANKS1B, APBB1, APBB2, APBB3, APEX1, ARGLU1, ARHGEF11, ARID4B, ARRB2, ATP2C2, ATP6V0A2, ATRN, ATRNL1, ATXN7L1, B2M, BORCS6, C14orf93,
C1QBP, C6orf47, CABP5, CACNA1S, CACNG1, CASD1, CASQ2, CCDC9, CCHCR1, CCR6, CD24, CDC42EP2, CEP164, CHRD, CKB, CLEC2D, CLIC1, CMKLR1, COA1, COL6A1, CPA2, CPNE7, CSRP3, CT55, CTPS2,
CTSS, CUL4B, CXCR1, CXCR3, CYP19A1, CYTH4, DAG1, DARS2, DBH, DDB2, DDC, DDO, DDX3X, DNAJC16, DNALI1, DNMT1, DOCK9, DYRK2, E2F2, EDNRB, ELOC, ELP1, EMC1, EML3, ENDOU,
EPHA1, FAM163A, FANCC, FCHSD2, FCMR, FGF17, FLT3LG, FMR1, FOXA2, FOXM1, FOXRED2, FRS3, FYCO1, GABRG3, GABRR1, GAPDH, GDF15, GDNF, GFM1, GLCE, GLE1, GMEB2, GPATCH3, GPR137B, GPR161,
GPR39, GPR50, GRB10, GREB1, GRK3, GRM6, GTF2A1, GTF2H4, GZMH, HAND2, HBE1, HHLA1, HIVEP3, HLA-DOA, HOXA2, IAPP, IFNAR2, IL19, IL33, INPP5B, INS, IQSEC1, ITGA10, ITGB3, ITGB5,
JMJD1C, KCNA3, KCNC4, KIF15, KIFBP, KIR2DL5A, KIR3DL3, KLF8, KLHDC2, KLHL27, KRT37, KRT38, LFNG, LHB, LHX5, LILRB1, LINC00312, LNPEP, LOC100129648, LOC730227, LRCH3, MAP4K4, MBD3, MED12, MED21,
MEX3D, MFAP1, MMP19, MMRN1, MRM1, MT4, MTERF1, MTF1, MTNR1B, MYCBP2, MYF6, MYNN, MYOZ1, N4BP3, NAA60, NEDD4L, NID1, NIT1, NOD2, NRIP3, NRP2, OAT, ODF1, OGG1, OR10C1,
ORMDL2, OSBPL10, P3H3, PACSIN2, PAK5, PATZ1, PDIA4, PECR, PEG10, PFN1, PIK3R5, PITPNC1, PIWIL2, PJA1, PKMYT1, PLAU, PLGRKT, PLIN2, PLSCR1, PLXNA2, PLXNC1, POLR2C, PPP1R17, PRAMEF10, PRKAG2,
PRR16, PSMB6, PTDSS1, PTN, PYHIN1, RAB30, RAB36, RAB3D, RAB4B, RAI14, RBBP5, RCE1, RDH8, RECQL4, RGS7, RIT1, RNF126P1, RORB, RPL13P5, RPL26, RRM2, S100G, SAMD4A, SCAND2P, SCLY,
SCNN1G, SEMA4C, SEMA4F, SERPINB8, SGK2, SH2B2, SHISAL1, SHPK, SLAMF1, SLC22A4, SLC25A16, SLC35A1, SLC44A4, SLC45A2, SLC49A3, SLC5A5, SLC6A6, SLITRK5, SMARCD1, SMG6, SNCAIP, SNPH, SOCS1, SOCS3, SP110,
SPAST, STK16, STK38, SURF2, SVIL, TACC1, TAF1C, TAF6L, TCF3, TCL1B, THOC6, THOP1, THTPA, TLR8, TMCO6, TMEM106C, TMEM151B, TMEM160, TMEM63A, TMSB15A, TNR, TOP3B, TRAPPC2, TRBC2, TRIM14,
TRIM21, TRIM3, TRPC6, TYMS, UBOX5, USP15, VSIG10, WNT1, WNT16, YWHAZ, ZBED1, ZBTB7A, ZC3H3, ZC4H2, ZFYVE26, ZIC4, ZNF107, ZNF16, ZNF200, ZNF3, ZNF443, ZNF592, ZNF609, ZNF710, ZWINT
